Organism: Homo sapiens
Source: Enrichr library LINCS L1000 Chem Pert
Set type: genes differentially expressed after treatment with a drug or compound
Resource: https://clue.io/

Up-regulated or higher (38):
IFT122, NR0B2, AOX1, ASRGL1, PMP22, NPRL3, CALY, TAPBPL, CCHCR1, PTMA, MYCBP2, INO80B, ATP2B3, NR0B1, ITGA4, CHAC1, SOS2, TRAPPC13, CXCR4, ARSD, GNG5, GOLT1B, GABPB1, BAG3, DDR2,
INF2, AKIRIN2-AS1, KCNJ12, GAPDH, ANKRD12, ITGA2, PIGF, KCND3, FBXO7, LHCGR, CDH3, PRKX, AKR1A1

Down-regulated or lower (10):
ARHGAP33 ART3 ATF1 ATF4 BIRC3 DDX27 DHRS2 DSCR4 DYNLL1 SGCB

Gene set: CPC004 PC3 24H-praziquantel-10.0
